Set: CPC005 VCAP 24H-zamifenacin fumarate-10.0
Species: Homo sapiens
Database: Enrichr library LINCS L1000 Chem Pert
Set type: genes differentially expressed after treatment with a drug or compound
Resource: https://clue.io/

Up-regulated or higher (6):
BRF2 CASP1 CLEC16A IER3IP1 IFNW1 NRP1

Down-regulated or lower (10):
- ACSL5 (acyl-CoA synthetase long chain family member 5)
- AGL (amylo-alpha-1,6-glucosidase and 4-alpha-glucanotransferase)
- ARSD (arylsulfatase D)
- ATRX (ATRX chromatin remodeler)
- BNC2 (basonuclin zinc finger protein 2)
- CASKIN2 (CASK interacting protein 2)
- CYB5B (cytochrome b5 type B)
- GABRA4 (gamma-aminobutyric acid type A receptor subunit alpha4)
- GAR1 (GAR1 ribonucleoprotein)
- OXCT1 (3-oxoacid CoA-transferase 1)
